Organism: Homo sapiens
Source: Enrichr library RummaGEO DrugPerturbations 2025
Set type: genes differentially expressed after treatment with a drug or compound
Resource: https://rummageo.com/

Down-regulated or lower (5):
ADIPOQ, CHIT1, FBN3, PGBDF, PLG

Gene set: GSE136340 5 V 4 DARUNAVIR HUMAN
Study: GSE136340
